Organism: Mus musculus
Source: Enrichr library HDSigDB Mouse 2021
Set type: gene signatures collected for Huntington's disease research
Resource: https://www.hdinhd.org/

Genes (623):
Opcml, Utrn, Strn, Lzts3, Kirrel3, S100pbp, Meis2, Shank3, Mei4, Scamp1, Rgs9, Cdk17, Camkk2, Ripor2, Csmd1, Arhgef9, Abi2, R3hdm1, Galnt13, Sort1, Rgs11, Rnf144a, Cntn5, Ndrg4, Frmpd4,
Rock2, Glce, Htr4, Srrt, Dmtn, Ppp1r1b, C2cd5, Ldlrad4, Ksr2, Scrn1, Ice1, Rbfox3, Kif17, Cacng3, Caln1, Myt1l, Unc13c, Ppp1r16b, Reep1, Dnah6, Dclk1, Adgrb3, Shb, Ptprn2, Spock3,
Atp2b2, Nkain2, Tspoap1, Gpm6b, Mast3, Celf2, Kcnb1, Cyld, Slc24a4, Ndfip2, Gria3, Ttc19, Arel1, Bach2, Dcaf6, Kcnip3, Cdh9, Rasd2, Sorbs1, Ankrd33b, Drd2, Auts2, Gnb5, Zfyve28, Hs3st4,
Brinp1, Cabp1, Mical3, Nlgn1, Sorbs2, Pacs1, Grik5, Actn2, Dlgap3, Atrnl1, Ssbp2, Kcnip2, Akap9, Spred2, Fut9, Itpr1, Ckb, Rap1gap2, St6galnac5, Rhobtb2, Homer1, Foxo1, Mme, Angel2, Kcnk2,
Cacng4, Abat, Slc6a6, Sipa1l1, Peli2, Inf2, Ttc8, Shisa7, Thsd4, Cacnb4, Arhgap33, Atp2a2, Adcy9, Lzts1, Fam110b, Rmnd5a, Rabgap1l, Sh3gl3, Cyfip2, Chn1, Gpr155, Mgll, Cadm2, Clvs1, Kcnh4,
Dab1, Ccdc88c, Rasgrp2, Palm, Galnt14, Trank1, St3gal5, Srebf2, Chst1, Micu1, Sv2b, Cdh13, Ivns1abp, Srgap1, Cacna1c, Pitpnc1, Iqsec1, Ppp1r9a, Sez6, Pde7b, Gabrg3, Grik3, Tesc, Osbp2, Eml5,
Ssr1, Cdh8, Sorcs1, Nrxn3, Grm1, Chst11, Klhl2, Rbfox1, Cdyl2, Ankrd13a, Gpcpd1, Clip4, Myo18a, Zswim5, Stox2, Nrg1, Ephb1, Zmynd8, Trim9, Actn1, Msra, Dclk3, Asic2, Camk2n1, Mdga2,
Cep128, Usp28, Erc2, Arhgef2, Epb41, Prkcb, Ajap1, Nnat, Pde1b, Lrrk2, Nckap1, Grid1, Spag5, Mmp16, Wipf3, Cacna1e, Sgsm2, Rbms1, Rcan2, Dnajc7, Efr3b, Plekha6, Kcnh3, Rgs7bp, Fam184b,
Ssbp4, Wdr17, Kcnh1, Kalrn, Tmem132b, Pde4b, Cit, Aff3, Ywhaz, Plk2, Adamts3, Chrna7, Spock1, Jcad, Mink1, Fnbp1l, Rarb, Rapgef4, Pgbd5, Pde10a, Spata6l, Baiap2, Chsy3, Syt6, Dbp,
Arhgap32, Nfx1, Wwc1, Nup35, Cdk19, Trpm3, Smyd3, Samd5, Ryr3, Lrrc10b, Prkcz, Iqsec2, C1qtnf4, Man1a2, Adgrb1, Ccnd2, Dgkh, Gad1, Gucy1a2, Pcp4l1, Gng7, Oxct1, Zmat4, Epb41l1, Kcnd2,
Agfg2, Ptpn5, Armc9, Bcr, Iqgap2, Slc24a2, Rbms3, Ppp3ca, Cap2, Scmh1, Ptprn, Lrrc7, Lyst, Traip, Kcnq5, Cipc, Hlf, Arhgap10, Rassf8, Hecw2, Trim46, Ptk2b, Osbpl8, Ppp1r1a, Gpr158,
Mark2, Mprip, Dgki, Penk, Npas2, Adgrb2, Abhd2, Ramp1, Bmp6, Rgs20, Selenoi, Vat1l, Ric8b, Srsf7, Ralgapa2, Plxdc1, Ppp2r2a, Lrrn2, Cx3cl1, Grm5, Lmtk2, Crocc, Sh3rf2, Rgs7, Necab1,
Cntn4, Atf6, Fndc9, Igsf21, Ctdspl, Pcsk2, Tgfa, Slc8a2, Gpr88, Deptor, Glp2r, Sik3, Plppr1, Cnksr2, Dagla, Ago4, Jph1, Garem1, Klhl29, Cplx2, Sptbn4, Calm2, Rerg, Pacsin1, Adora2a,
Mtcl1, Scn3a, Acp1, Ttyh1, Nsg2, Lrp1b, Ulk4, Prkar2b, Syt7, Celf1, Stau2, Klf9, Strip2, Add2, Pkig, Rab40b, Ppp2r2c, Arf3, Rasgef1a, Dlgap2, Acvr1c, Nptn, Pik3c2b, Camkv, Ror1,
Arglu1, Nedd4l, Babam2, Pde4a, Slc22a23, Lmo2, Diaph2, Dlg2, Grin2a, B3galt1, Nav2, Sgk3, Gli3, Cyria, Myo3b, Nexn, Tmem191, Adcy5, Phactr1, Synpr, Inpp4a, Ppp4r4, Lynx1, Elmod1, Nrgn,
Atp1a1, Matk, Sntb2, Fstl4, Atp2b1, Nhsl2, Nsf, Gsdme, Kazn, Cdkl5, Sesn3, St8sia3, Arhgap20, Prkd1, Wasf1, Slc25a25, Zdhhc14, Slc2a13, Fam171a1, Ptprm, Pigk, Slc8a3, Plekha5, Tlk1, Nin,
Il1rapl1, Cacnb2, Slc1a1, Kdm3a, Itpka, Ntrk3, Znrf3, Syt1, Sh3kbp1, Pitpnm3, Svil, Cnr1, Pitpnm2, Pmepa1, Man2a1, Pcmtd1, Sgk1, Coro2b, Sorcs2, Brk1, Tle1, Dcc, Grik2, Znrf1, C2cd2,
Fras1, Cpne5, Kctd17, Atp8a1, Jak2, Jph4, Shisa9, Cdh4, Galnt17, Prelid3a, Ctnna3, Hs6st3, Neto1, Cracdl, Grm7, Lrtm1, Celf3, Camk4, Sv2c, Mark1, Prmt8, Gsg1l, Fhit, Icam5, Gabra4,
Pi4ka, Tef, Bcl11b, Pde1c, Arl15, Syndig1l, Gnao1, Syne1, Myo5a, Hdac9, Neto2, Grm4, Ntm, Atxn1, Stk32a, Ptch1, Acvr1, Cap1, Atp6v0b, Pard3, Tnik, Vti1b, Bsn, Sh3pxd2a, Grin2b,
Rora, Alcam, Ryr1, Serpine2, Tpm1, Dtnb, Gprin3, Myh10, Rps6ka5, Abcb9, Spata16, Synpo2, Hipk4, Rasgef1b, Hpca, Camk2b, Nell1, Cacna2d3, Foxp1, Rap1gap, Dock3, Fig4, Itga9, Phf24, Kcna4,
Ccm2, Lrba, Camk1d, Plcb1, Gphn, Mgat5b, Abi1, Fgf14, Rnf150, Gipc2, Necab2, Arpp21, Amz1, Mapk4, Spata13, Rxrg, Sec14l1, Prkce, Unc13a, Slmap, Jakmip1, Pdpk1, Eml1, Nrg2, Oprd1,
Prima1, Arpp19, Dhx32, Rnf112, Tfdp2, Mapt, Dgkg, Nup93, Grm3, Scn4b, Ank3, Gsk3b, Grin1, Dgkb, Ube2g1, Thsd7a, Ttll11, Adam23, Abi3bp, Frmd4b, Csmd3, Mcf2l, Dnmt3a, Kcnq3, Nebl,
Slc25a23, Rasgrp1, Cdh11, Naa40, Pbx3, Elk3, Sptb, Wscd2, Slc4a4, Galnt18, Celf5, Gcnt2, Kctd16, Tpst1, Ptprd, Gripap1, Dzank1, Sertad2, Ano2, Kcnab1, Ablim2, Tbc1d30, Pdzd2, Samd12, Gfod1,
Gnal, Mapk1, Elapor1, Smurf1, Tspan7, Anks1b, Gas7, Gucy1a1, Lrrc4c, Dach1, Etnk1, Tmod1, Pcp4, Pde4dip, P4ha1, Itga5, Slc35f3, Pla2g3, Tiam2, Negr1, Phc2, Mbnl2, Smg5, Gabrd, Nbea,
Mpp7, Cttnbp2, Slit3, Dpp10, Tacc1, Ppargc1b, Kcnq2, Runx1t1, Rhbdl3, Fat3, Cacna1i, Tbc1d8, Srrm3, Kcnma1, Ypel2, Ngef, Lrrc1, Tnrc6c, Kctd1, Camk2a, Pde8b, Cenpp, Ano3

Gene set: Genes Down-Regulated In iSPNs Of R6/2 Vs WT PMID32681824
Study: PMID:32681824
